Gene list: CPC006 THP1 6H-bjm-ctd2-9-10.0
Species: Homo sapiens
Database: Enrichr library LINCS L1000 Chem Pert
Set type: genes differentially expressed after treatment with a drug or compound
Resource: https://clue.io/

Up-regulated or higher (118):
ALDOB, UBE2C, ARID4B, AMACR, CEP76, CDC14B, FEZ2, AFF1, ANXA2P2, TLCD3A, HUS1, NR3C1, CCND2, HUNK, DDX28, KAT8, BHLHE40, AICDA, CTSL, MEIS3P1, KIAA0894, FGA, IPPK, COLGALT2, ADH5,
ZNF10, RTN3, ALG12, C1orf54, FBXL12, PATJ, CPD, GYS1, CMAS, MAP2K2, GUF1, APOOL, HLA-DRA, H2BC8, PLA2G2E, CRYGB, ALDH7A1, NBR1, NR0B1, ANKRA2, DNAI2, TMEM230, PHKA1, ZKSCAN5, ABR,
NPHP4, DUSP3, MPZL1, MNAT1, IGF2R, DICER1, CBX4, CPLX2, LSM14A, TWF2, RPS16, ITCH, PLPBP, CDC45, TXNRD1, GOLGA2, CLIP1, TAF4, IDUA, C5, CASP10, EI24, OR10J1, CCHCR1, VAPB,
TCP10L, HOMER2, NCR3, ENPP1, MT1G, CYP2W1, AAK1, ATP6V0A1, CDC40, YME1L1, TAFAZZIN, CDH3, AP2S1, PPP1R7, DNM1L, ASRGL1, TM4SF1, ZNF451, PLCE1, DYRK2, AQP1, TAPBPL, KBTBD2, TAX1BP1, FSD1,
MPP3, MTMR7, GRID2, ACTB, MARS1, IGF1R, ANKRD12, BZW1, IGHM, ATP1B1, ADCY2, KLHL27, CCL25, JMJD7, ABCA5, BAP1, ABCA6, APMAP

Down-regulated or lower (51):
- ABHD5 (abhydrolase domain containing 5, lysophosphatidic acid acyltransferase)
- ACOT7 (acyl-CoA thioesterase 7)
- ADRB3 (adrenoceptor beta 3)
- AGK (acylglycerol kinase)
- APEH (acylaminoacyl-peptide hydrolase)
- ASB1 (ankyrin repeat and SOCS box containing 1)
- ATG3 (autophagy related 3)
- ATP5MJ (ATP synthase membrane subunit j)
- BLMH (bleomycin hydrolase)
- CALM1 (calmodulin 1)
- CAPNS1 (calpain small subunit 1)
- CAPRIN1 (cell cycle associated protein 1)
- CASP6 (caspase 6)
- CD86 (CD86 molecule)
- CDKL5 (cyclin dependent kinase like 5)
- CEP112 (centrosomal protein 112)
- CLTB (clathrin light chain B)
- CRYZL1 (crystallin zeta like 1)
- DAXX (death domain associated protein)
- DPY19L2P2 (DPY19L2 pseudogene 2)
- EGFR (epidermal growth factor receptor)
- EGR1 (early growth response 1)
- EPB41L2 (erythrocyte membrane protein band 4.1 like 2)
- FKBP4 (FKBP prolyl isomerase 4)
- FPGT (fucose-1-phosphate guanylyltransferase)
- FPR3 (formyl peptide receptor 3)
- FRMD8 (FERM domain containing 8)
- GALR3 (galanin receptor 3)
- GAR1 (GAR1 ribonucleoprotein)
- GATA3 (GATA binding protein 3)
- GIT2 (GIT ArfGAP 2)
- GOSR2 (golgi SNAP receptor complex member 2)
- GRK3 (G protein-coupled receptor kinase 3)
- HROB (homologous recombination factor with OB-fold)
- HSD17B12 (hydroxysteroid 17-beta dehydrogenase 12)
- HTATSF1 (HIV-1 Tat specific factor 1)
- ICAM3 (intercellular adhesion molecule 3)
- KDSR (3-ketodihydrosphingosine reductase)
- KRT8P12 (keratin 8 pseudogene 12)
- MACF1 (microtubule actin crosslinking factor 1)
- MAGEC3 (MAGE family member C3)
- NCK2 (NCK adaptor protein 2)
- NRAS (NRAS proto-oncogene, GTPase)
- OXCT1 (3-oxoacid CoA-transferase 1)
- RBMS1 (RNA binding motif single stranded interacting protein 1)
- RMC1 (regulator of MON1-CCZ1)
- SKIC2 (SKI2 subunit of superkiller complex)
- SMNDC1 (survival motor neuron domain containing 1)
- TFDP1 (transcription factor Dp-1)
- XPNPEP1 (X-prolyl aminopeptidase 1)
- ZNF862 (zinc finger protein 862)
